Organism: Homo sapiens
Source: Harmonizome dataset CMAP Signatures of Differentially Expressed Genes for Small Molecules
Set type: small molecule perturbation
Association: gene-small molecule associations by differential expression of gene following small molecule perturbation
Measurement: gene expression by microarray

Increased expression (99):
ABCB4 ACBD4 APBA2 ATP10A B9D1 BDNF BRF1 CA6 CACFD1 CACNB1 CCDC40 CCL22 CD24 CDC42EP2 CDH8 CFAP410 CIZ1 CNGB3 CSNK1G1 DAPK3 DCAKD DGKI DNAJA4 EHD1 ENPP1
EPHB1 EXPH5 FABP3 FAM163A FSCN3 GLRX3 GPLD1 GRIP2 GRM1 GUK1 HNF1B HTR2B IDH3G INSL4 IQCE IRF6 ITIH2 JPH3 KCNA5 KCNAB1 KHK KPLCE LAMP1 LARS2 LHPP
LRRC37BP1 MCM3AP MECOM MET MISP MMP13 MUC8 MXRA8 NCAPH2 NCR2 ONECUT1 OXCT2 PDE4DIP PDE6B PDE8B PDGFB PLAT PRMT8 PTCRA PTGDR2 PTK7 PTPRM QPCTL RBFOX1 REC8
REPS2 RGS12 SARDH SELPLG SEMA4C SIT1 SIX2 SLC17A7 SLC35A2 SNCA SPN SPTBN1 ST8SIA4 SULT2B1 TBXA2R TBXT TCF4 TJAP1 TRPV5 TTLL4 UBA6 WNT2 ZNF276 ZSCAN18

Decreased expression (100):
ACP3 ACP6 ADGRG2 APOBEC3C APOL6 ATP1B1 BIK BRIP1 BTBD8 BTD CAND2 CDR2L CEL CEP170B CEP97 CHMP1A CHMP6 CILK1 CREB3 CRELD1 CTNNBIP1 DENND5B DHRS7B DNAJC24 DNAL4
DNMBP DYNC2H1 EPHX1 FBXW4P1 FCGR1A FKBP9 FMO4 FMOD GALNT6 GARRE1 GID4 GNG7 H2AC14 H2BC4 H4C4 HCFC2 HROB IDI2-AS1 KANSL1L KCNMB1 KCNS1 KLHL12 LMNB2 LRFN4 LRRC20
LY96 MCOLN1 ME3 MICALL2 NCS1 NIPAL2 OR1D2 PAQR6 PDLIM2 PDZD7 PER3 PITPNM1 PKN1 PLEKHM2 PNOC POLL POR PRSS12 PTDSS2 QTRT1 RAB3A RAD54L2 RHBDF2 RNASEL SALL2
SETD1A SIL1 SLC15A3 SLC29A3 SLC3A1 SLC8B1 SNX15 SPAG1 ST8SIA5 STX11 SULT1B1 SUSD6 TEDC2 TESK1 TMEM242 TRAF1 TRIM36 UBE2NL UBXN6 UNC119 ZFAND3 ZFYVE16 ZNF254 ZNF528 ZNF8

Gene list: Prestwick-664-2178
